# STK746869

Organism: Homo sapiens
Source: Enrichr library Proteomics Drug Atlas 2023
Set type: proteins whose abundance changes after treatment with a compound
Resource: https://www.nature.com/articles/s41587-022-01539-0

Up-regulated or higher (144):
DDX60L, BBS9, NFYB, ZNF670, DPYSL4, TMCO6, BOLA1, PDSS1, CCDC150, TRAF4, UNC13A, ANKRD10, NABP1, TMEM222, TYW5, TNFAIP1, RABAC1, SEMA3B, HIVEP2, SENP7, PLEC, LAMA1, SLC15A4, CNNM1, CALU,
SLC9D1, NAIF1, WNT10B, WSB2, SQSTM1, NEBL, RBIS, TPM4, TMBIM6, H1-3, UCHL5, PTK6, AP1S2, SPATA31D1, NKIRAS2, TP73, SEMA3C, DNM1, KCTD18, ARHGEF26, PBX2, RHOC, PAXX, SLC25A52, FKTN,
MICOS10, HIF1A, ENO1, ATG2B, SULT1C2, ZDHHC3, KSR2, SULF2, GGACT, SFXN5, PLXNA1, DDN, POLR3H, TRIB3, AGPAT4, PRDM4, FOXM1, PRRG1, NLRC3, LYSMD3, KLHL22, SH3BP2, SZRD1, SLX4IP, WWOX,
TBC1D22B, ZNF729, ATXN7L3, CAPZB, GALNT4, SSNA1, UPRT, NCOR1, ZNF496, UNC5B, COL7A1, KCTD13, CKAP2L, TP53, WDR5B, ATP9A, SLC25A39, CAPN5, LYRM2, SMIM12, WDR83, QTMAN, FRMPD3, PHF20, ZNF611,
PDE7A, SP1, FBXO31, NHP2, HYAL2, POLR1D, KLHL2, CNPY2, NMRAL1, TMEM160, MICB, ATXN7L3B, H3C1, MCFD2, RYBP, MCEE, BMP1, CABLES2, ZKSCAN2, ITGB2, MYO18B, ATE1, ANKRD44, CBR3, SYTL4,
DPYD, NDUFB3, FAN1, DNAH9, AHR, LIPT2, BHMT, PTTG1IP, CRADD, GALNT18, ACTBL2, BAIAP2, CDKN1A, PHC1, MDM2, ITGAM, GJC1, NR4A2, ARHGAP17

Down-regulated or lower (145):
TRIM9, ZMYND19, ROBO3, TRIM23, TPM4, RXRG, DET1, HACE1, MOSPD3, JPT1, EIF1AX, GREB1, FAM107B, GTF2IRD1, PLEKHG6, BBS1, TAPBP, TMX4, CSTF2, TRAF5, ARHGEF19, PLCD1, ATG12, PLPP6, KIZ,
ADSS1, UBL4A, OBSL1, ATG4A, ENPP5, ZNF236, ALPK1, FRA10AC1, UROS, FSD1L, AACS, RNF166, CLTB, SLC35F2, FGB, STMN2, JAGN1, DCUN1D3, SPPL2A, PRODH, BRSK2, PANK1, ZIC2, EMC10, ZNF516,
MTMR8, OPA3, MSX1, ASXL2, ORMDL1, SLC67A1, EMP3, ULBP1, ACSF2, ZEB1, PPP1R2, PHYH, PLSCR1, KSR1, SLC44A1, ZNF823, SAYSD1, MRPL54, SUCO, RHOD, COL6A2, AURKAIP1, TIMP2, BRK1, AZGP1,
GINS4, IQCJ-SCHIP1, TPST1, SNX33, PI4K2B, MEX3C, RNF5, FSD1, PRMT6, IMMP2L, ALPK3, TNIP2, FURIN, TLR3, BSG, VASN, ICAM5, STMN1, FBXL15, PLPP3, SRA1, NPHP1, FZD7, PAK5, RPP25,
NCBP2, MAFF, SNRPC, DDTL, SAXO6, TEAD2, RAMAC, PRIMPOL, DENND5A, CDK14, DNAH12, ZBTB44, MKRN1, KLHL17, TMEM200A, EGR1, RITA1, STX1A, HMGCR, CYP1A1, MLXIPL, UBQLN4, MT2A, GUCD1, TULP3,
SIPA1L2, CISD3, TNFRSF21, SET, RIC1, ZNF275, LIPH, LINS1, CYP4F11, UNC13C, CKS1B, CBX7, HBS1L, ABHD13, DBI, DEDD2, SLC39A3, ZSCAN31, MID2, FUCA1
